# BRD-A10420615_Cyclopiazonic Acid_PC3_6.0_h_10.0_um

Organism: Homo sapiens
Source: Harmonizome dataset LINCS L1000 CMAP Signatures of Differentially Expressed Genes for Small Molecules
Set type: small molecule perturbation
Association: gene-small molecule associations by differential expression of gene following small molecule perturbation
Measurement: gene expression by L1000 assay

Increased expression (61):
NUCB2 IGKV1-5 IGHM HSPA5 GADD45A CEBPG SEL1L HSPA13 MANF PTGS2 PYCR1 YARS1 HERPUD1 SLC7A1 CBLB ASNS EIF2AK3 FHL2 MTHFD2 DNAJB9 IGKV3-20 1060P11.3 SLC7A11 IL1A HSP90B1
TNFAIP6 IGKC XBP1 WARS1 SEC24D CXCL3 IGHD IGKV4-1 PRDX4 CHI3L1 F3 PSAT1 CRELD2 DDIT4 TARS1 VEGFA GARS1 IGLV1-40 POU2AF1 AARS1 ATF4 ARHGEF2 SLC7A7 IGLJ3 FOLR1
SLC35B1 PDIA4 ATP2A2 RAB2A SDF2L1 ATF3 FKBP11 IGLV3-19 CD55 CXCL2 IGL

Decreased expression (9):
- ADI1 (acireductone dioxygenase 1)
- CLEC2B (C-type lectin domain family 2 member B)
- GPNMB (glycoprotein nmb)
- KYNU (kynureninase)
- LBH (LBH regulator of Wnt signaling pathway)
- RNF128 (ring finger protein 128)
- SPOCK1 (SPARC (osteonectin), cwcv and kazal like domains proteoglycan 1)
- TRIB2 (tribbles pseudokinase 2)
- TYRP1 (tyrosinase related protein 1)
